Organism: Homo sapiens
Source: Enrichr library LINCS L1000 Chem Pert
Set type: genes differentially expressed after treatment with a drug or compound
Resource: https://clue.io/

Up-regulated or higher (45):
TRIB3, GATAD1, PSAT1, SLC7A11, TXNIP, ASNS, POSTN, MAGEA6, PHGDH, ATF4, N4BP2L2, AGR2, SPATA20, ALCAM, CST1, TCEA2, CHAC1, ASS1, CXCL12, CDC50B, EIF4B, PRUNE2, NUPR1, NEK9, MAGEA3,
XPOT, EPRS1, PYCR1, S100P, ABCG1, XIST, PECAM1, PSPH, TFF3, TSC22D3, ANXA10, CPVL, NQO2, DDIT3, TFF1, TPP1, SLC1A1, AARS1, ST6GALNAC2, SELL

Down-regulated or lower (63):
ADM, AK4, AKR1C1, AKR1C2, AREG, ARL4C, BTG3, CCL2, CCNA2, CCNF, CD24, CDK1, CELF2, CENPU, CKS2, CXADR, CXCL1, CYB5R2, DST, FABP5, FGFR3, GABRP, GCA, GPER1, HOPX,
IFIT1, IGFBP3, IGHM, IL32, KRT13, KRT15, KRT23, KRT5, KRT6B, MICB, PCDH9, PCLAF, PCNA, PFKFB3, PFKL, PKM, PLIN2, PLK1, PLTP, POLE2, PSRC1, RFTN1, SDC2, SEMA3C, SFRP4,
SIK1, SPRR1B, SPRR3, TCF4, TCL1A, TFRC, TNC, TRIM22, TUBA4A, TXNDC9, TYMS, WASF1, WEE1

Gene list: LJP006 HCC515 24H-HG-6-64-01-0.12
